Organism: Homo sapiens
Source: Enrichr library LINCS L1000 Chem Pert
Set type: genes differentially expressed after treatment with a drug or compound
Resource: https://clue.io/

Up-regulated or higher (111):
CXCR4, NOX4, SFRP4, IDS, FOXO1, MGP, GSN, COASY, FAM107A, DKK3, SLCO2A1, ABCG2, TF, PTN, HMOX1, ABHD4, TRBC1, SMIM7, GNAI1, FGFR1, SESN1, BTG2, PVALB, RBP4, ACKR3,
TLE2, CD86, SERPINA3, IGFBP3, ANGPTL2, RPS4Y1, RBP1, KLHL24, CALB1, PLEKHF2, RNASET2, SERPINF1, SORBS1, C1orf54, PLPP3, TMT1A, GPRC5B, GPM6A, SULF1, FMO2, CTSZ, ZNF91, HLA-E, GBP2, BHLHE41,
SLC7A8, AGT, COL18A1, CDKN1A, NUPR1, ERBB4, CD52, RASL11B, RGCC, FYN, ZNF136, CD163, GPNMB, TP53TG1, AQP1, GPR183, SEMA3G, HBB, ITPR1, ZNF264, ZNF430, COL11A1, RAP2C, SELENOP, ATF3,
CRYAB, TNS1, SNHG32, VWF, ADA2, ITM2A, LYZ, SELENBP1, GPX3, H2AC6, PIK3IP1, SUV39H1, ZNF586, FOLR1, AIF1, SMA4, VEGFA, SPARCL1, MXRA5, PPIG, TSC22D3, MMP12, SLC7A11, GPM6B, RUNX1T1,
TENT5A, ANXA9, DACH1, ZMAT3, TFDP2, JAM2, ARHGEF3, SLC7A7, FEZ1, H1-2, IGFBP2

Down-regulated or lower (77):
FSTL1 TUBB TUBB4B DNAJC9 SUPT16H G3BP1 PLEKHM1 ME2 ADRB2 JCHAIN PNP CXCL1 HSPA8 HNRNPAB LRIG1 MICALL1 CDC25B SLIRP ANXA7 HSP90AA1 KRT14 JADE2 POLE2 KRT7 SCEL
UAP1 LBR KRT5 CDC25A HSPD1 MPHOSPH6 RANBP1 DPYSL2 CAPN2 FABP5 PSMG1 PSPH MET SLPI TST GALE GTF2A2 ENO1 PRSS3 CDK4 AHNAK2 SRPK1 DUSP6 PLAT KRT81
CSE1L CCNA2 STUB1 FDFT1 KRT17 SLC16A3 SFRP1 SMC4 MRPL12 MAP4K4 DLD KRT6B ADSL FXYD2 CCND1 CKAP4 RRM2 TCN1 RRAS2 ALCAM OAT TUBB6 AZGP1 PPIC HMGB1
BLMH MYC

Gene list: LJP005 MCF10A 24H-CGP-60474-0.12
